Organism: Homo sapiens
Source: Harmonizome dataset LINCS L1000 CMAP Chemical Perturbation Consensus Signatures
Set type: small molecule perturbation
Association: gene-small molecule associations by differential expression of gene following small molecule perturbation
Measurement: gene expression by L1000 assay

Increased expression (300):
RIPOR1, SECTM1, PDE1B, SHANK1, DNAJC22, SLC6A7, ZC4H2, PCDHA3, PYCR3, TWF2, CCDC134, RFC2, CRIP1, RRP7A, RLBP1, ADM2, TRMT2A, LGI2, DIO3, GKN1, AMDHD2, RPAIN, CORO2A, GNB1L, TBC1D22A,
ABCG2, GAST, GCK, PCDHA5, VILL, SLC29A1, CEND1, COL13A1, LIPF, PDE11A, NT5C, S100A4, P2RY4, SLC13A2, PDLIM1, CLCN2, MRTO4, GAS2L1, CACNA1E, PRLH, CABP2, HAAO, ZKSCAN1, HEMK1, IL18BP,
ANTKMT, GPR161, KRT36, GALK1, SEC14L2, GINS4, GPR88, DUS2, EGLN3, PDIA2, LIAS, NHERF4, UNC5B, SLC50A1, FBXL6, HMOX2, AP4M1, MRPS18A, WNT1, CACNA1F, MEGF6, POMC, NBR2, CD1B, FGF8,
ALX3, ZNF91, SNRPD3, NOS3, OPLAH, CPLANE2, EGFL7, SEMA7A, CYB561D2, PPY2P, KRT33A, SFMBT1, HOXC5, LFNG, GSDMD, AARSD1, TDRKH, STAT3, BARX1, ADGRG1, RORC, SPOCK3, TNS4, TAPBPL, SDF2L1,
NDUFAF3, IL36R, TMEM161A, CFAP46, PPARG, ING4, HYI, CYP4F11, SOSTDC1, MLN, DGCR6L, HILPDA, LINC01260, VIPR2, JPH2, BRME1, FGF3, SRY, ZNF771, CHRNB1, RAB30, PLEKHH3, DCTPP1, PMVK, DENND5B,
RXRG, CLDN18, NOS1, STOML1, S100A3, LBX1, LRRC23, DYNC2I1, HPCAL1, NAA80, ROM1, METRN, ADGRE5, LOXL3, CCDC85B, PDE4C, GPR162, PGC, LCT, DIRAS2, P2RX6, MAK, CDK20, FAM215A, CAMK1D,
EFHC1, HS3ST2, MR1, PPP1R37, SOX18, POLR1E, GBX1, BPHL, SCRT1, NAGLU, IL17RC, DMP1, H2AC14, AMHR2, FCRL2, ERAP2, TRMU, CCS, TIMM50, B3GALT5, PITX1, C5AR2, TAPT1, PREB, GJC2,
ATP4A, SLC14A2, PRRX2, ACADS, OCM2, NCR3, ALOX12B, KCNAB3, KRT85, H2AC8, PRR34, FGF6, RAB40C, CEACAM4, PIGL, GRAMD1B, OBSCN, SULT1B1, ACE, SLC6A4, KRT20, DTNB, ARL4C, ATP1A2, KDELR3,
MTA2, DPEP2, CETN2, MUSK, TMEM134, ADAMTSL2, ADCY2, NOD2, NXPH4, TRNAU1AP, TAF6L, RHPN1-AS1, COQ4, PMM2, CPA4, COQ8B, UBE2E3, OSGEP, TMEM121, KREMEN2, GPD1, FER, RFX1, HDAC11, DGKQ,
EFS, MRPS10, PAX7, HSF4, SLC9A2, PLEKHA6, HOXA2, EVX1, OR5I1, MUTYH, RBPJL, TBX1, NXPH3, DOT1L, OR10H2, ZNF205-AS1, SNTA1, GPR31, LORICRIN, MVK, CIB2, CWF19L1, PDC, DNAJC17, XRCC2,
COL9A1, MXD4, ACD, DSG1, COLGALT2, CALML5, TAFAZZIN, CFLAR, NEUROD2, FOXC2, KRT81, AQP3, ABCD1, EHBP1L1, INSRR, SARDH, ABCD2, KRT19, CLDN17, ACOT11, MYO1C, ZAP70, CAVIN1, ZNF219, DAP3,
PTK6, CLUHP3, SHH, ADGRL1, MRPS18B, BTNL8, HYAL2, COL11A2, NKX2-5, MCPH1, PAFAH1B3, IL9R, ZNF428, GDNF, ADGRB2, GUCY2D, ATP4B, RNF126, GABRD, GPATCH4, EDN2, MUS81, H3C1, PKP3, CLDN15

Decreased expression (240):
ARID4A, AREL1, SNX19, ZCCHC14, RBM12B, BACE1, HS3ST3A1, FBXO34, OTUD3, CPNE3, CLINT1, APPBP2, UBXN2B, RAB2A, IL1RAP, EPOR, LRRC40, MAML1, PCF11, DEPDC1, EXD2, PPP2R1B, FBXO21, SYNJ1, TBK1,
MAPK1IP1L, SETD1B, RPRD2, ACBD3, SLAMF1, ZNF318, USP22, SRPRB, YTHDF3, RBM25, BCOR, ZNF443, G3BP1, GMNN, ATG14, HSPA2, CLDN10, MYCBP2, PSMG2, RBL2, BCL2, SUSD6, SMC3, PARP1, CDK13,
USP32P2, MED13, ATG2B, PIK3R1, RB1CC1, RECK, CSTF3, PPP2R2A, LTN1, WDR44, ZEB2, DEFB1, DYRK1A, NOL9, SMARCA4, ZNF175, FAF2, PSEN1, ANKRD46, HELZ, HIF1A, HERC1, ANKRD12, ICE1, PTTG1,
LAT2, DLGAP5, SIM1, ACSL4, DNMT3B, FRAT2, SEC24A, GLDC, EVC, TM9SF2, NUP133, UFL1, PRUNE1, STAU1, UBE2Z, CUL5, VPS13B, FOXN2, ZCCHC2, NRIP1, ATMIN, WAPL, TOPORS, GOLGA8H, INTS6,
CSE1L, VAPA, TFAM, IMPA1, KPNA2, IRAG2, NID1, MAP3K4, TRAK2, ATP6V1B2, MFAP1, XPO7, ADCY9, RSBN1, COIL, GOLGA8A, NFAT5, PRKAB2, PPM1D, PLEKHF2, CDK1, ZFYVE26, KIT, SUMO1, ZNF410,
SIRT1, UTP3, EPB41L3, PIK3R4, ATP6V1A, CLCNKB, TAF5L, EED, PRRC1, COL4A4, GUCY1A2, SLIRP, LAMP3, RAF1, PLCB4, HECTD4, ZBTB38, RNF38, AURKA, H2BC12, PLEK, SELP, SRSF11, RNF19B, OTUD4,
NPC1, MPZL1, GAPVD1, RABGAP1, RIN2, SPTA1, PSG4, MARK1, INPP5B, TAF1D, ZBTB11, TBC1D13, MSH6, ZMPSTE24, TYMS, TSC1, SGMS1, NUP153, DUOX2, CUL3, BAZ2B, SECISBP2L, ARHGEF12, TBC1D2B, TMEM260,
TLE4, CLK4, FBXO5, CDK12, CKAP2, AMOTL2, OXCT1, PTS, CREBBP, RCOR1, TAF2, AASDHPPT, PHLPP1, GP1BA, TCIM, CDC42EP3, CDH2, TRIM23, MTMR4, WDR59, RBM7, KLHL26, PLPPR4, GRAMD1C, PI4KB,
DYNLL1, NT5E, MAP3K5, SLC9A6, NAA50, ATG16L1, CELSR2, PLAGL2, KLHL29, RAP2A, RNF44, NCAPD3, PPP4R1, IPO5, RBM15, MTDH, NKRF, ASPM, PSG7, ADGRL2, S100PBP, PTGFR, DERL1, DNAJC6, USP21,
STIP1, CYP7B1, CCN3, HLTF, CRNKL1, RALBP1, AIM2, DICER1, PPP2R5E, MMP7, UBE2D1, ABCC5, ZFP64, SPART, CCDC6

Set: BRD-K03383196
